Organism: Rattus norvegicus
Source: Enrichr library DrugMatrix
Set type: genes differentially expressed in rat or human cells and tissues after a compound
Resource: https://ntp.niehs.nih.gov/drugmatrix/

Up-regulated or higher (291):
Cyb5a, Rpl10a, Ankrd10, Ftcd, Skap2, Tmed9, Rpl10, Col4a1, Tln1, Dstn, Adora3, Fbln5, Popdc2, Slc7a12, Psme1, Id3, C1h11orf58, Sephs2, Folr1, Atp1b1, Rps11, Slc38a2, Dync1i2, Clns1a, Tacr1,
Tmem50a, Cbfb, Tubb4b, Rarres2, Gdi2, Med25, Grpel1, Rela, Rhoc, Rpsa, Dusp11, G0s2, Acly, Mrpl15, Usp3, Rpl32, Rpl29, Lmcd1, Ppp1r18, Srsf11, Lrpap1, Hspe1, Trappc2l, Cggbp1, Ppp1cc,
Slc4a11, Haao, Ctbp1, Hand1, Tagln2, S100a4, Rack1, Plcg1, Mrpl16, Hspa5, Mmrn2, Atp5mc2, Ldhal1, Nlgn2, Cp, Mat2b, Acad8, Tarbp2, Selenof, Slc22a12, Churc1, Plod2, Npm1, Havcr1, Glyatl2,
Tbce, Pdcd6ip, Coa4, Pnp, Psmc2, Ube2b, Glod5, Agxt2, Myh9, RGD1561181, Ctsf, Gpx2, Mgp, Sltm, Faap24, Ppp2r1b, Selenop, Cpa3, Macroh2a1, Dynll2, Rps15, Cryab, Tspan12, Sdf2l1, Wdr12,
Hk1, Trappc2, Higd2a, Gsta3, Mmp9, Cdk1, Psmb7, Sec22b, Smim7, Ctsd, Hypk, Papss1, Dock8, Ezr, Gda, Nnt, Ldha, Pdia4, Inmt, Wls, Anpep, Vps11, Slc6a18, Actl6a, Ostf1,
Fem1b, Nedd8, Atrnl1, Vps25, Col4a5, Dnpep, Ankrd13c, Ubr5, C18h18orf32, Scn1b, Rnf7, Psmd3, Tuba1b, Trir, Golga7, Dcn, Cdc50a, Tns1, Vps29, Tmem14c, Bltp1, Hadh, Furin, Bri3, Mmp2,
Tmed10, RGD1564906, Dnajc15, Npc2, Rap1gap, Rpl6, Inhbe, Atp5mf, Hnrnpk, Pawr, Snrpel1, Slc22a1, Ddx27, Hadhb, Ppp1ca, Babam2, Psma5, Sec11a, Herpud1, Gsta2, Acsl4, Hspa8, Cyp2c6, Snx33, Txnip,
Eif5, Sctr, Atp6ap2, Cept1, Cstb, Slc22a18, Slc25a33, Zfp36l2, Ptcd3, Ahcy, Ces1c, Ivns1abp, Dohh, Maf1, Nptxr, Rps6, Ddc, Uso1, Jade1, Nr1h4, Hprt1, Ubl3, Akr7a3, Emc10, Pabir1,
Aldh3a2, Prdx1, Timm13, C5h1orf210, Tmem223, Cyp2e1, Atp5pb, Spcs3, Gstp1, Mrps23, Dpp7, Pgk1, Hipk1, Tgoln2, Rps8, Sertad1, Cdv3l1, Rpl12, Fgf9, Pitpnb, Cdhr5, Col18a1, Lamtor2, Dram2, Etnk1,
UGT1A6, Ndufa5, Fam76a, Itprid2, Rnls, Spp1, Ythdf3, Serp1, Adss2, Uba2, Adi1, Osgin1, Arf5, Rps17, Map3k12, Ppp2ca, Rab5if, Ppp1cb, Csad, Niban2, Gnpnat1, Rps19, Nherf1, Ppif, Gars1,
Rab11a, Nedd4, Urod, P4hb, Acsm2, Ccl6, Acaa1b, Prps1, Ubqln4, LOC685548, HIAT1, Arap1, Scn4a, Dlat, Rho, Cops6, Sod2, Ttc1, Cubn, Sf3b2, Timm10, Fndc3a, Slc27a2, Tmem51, Rbis,
Cela1, Ccng1, Tmem256, Canx, Pnrc2, Mtarc2, Acaa2, Akr1b1, Kgd4, Ndufb11, Ddx42, Anxa1, Hrg, Calm2, Clu, Vdac3

Down-regulated or lower (309):
RGD1565889, Ldhd, Add3, Tmem141, Nudt16l1, Slc7a7, Bckdhb, Smad5, Dio1, Tsc22d4, Pah, Bckdk, Klf9, Cbs, Fbxw5, Abhd14b, Rtcb, Slc19a1, Krt7, Rdh16, Snw1, Pcca, Txndc15, Pkig, Tsc22d1,
Lage3, Hnrnpm, Cycs, Sgta, Ndufv2, Tsen15, Sult1c2a, Fahd1, Hmgn1, Ybx1, Fmo1, LOC103690178, Fmc1, Tm9sf2, Tmem147, Pacc1, Usp7, Pttg1ip, Sec24b, Pck1, Ddx1, Lyz2, Cd74, Fuom, L1cam,
Tcp1, Klk1b3, Acadl, Vegfa, Atp5f1c, Zfp36l1, Ndufs7, Ywhag, Cryz, Dpp4, Mesd, Cndp1, Ak4, Oxa1l, Dusp7, Ak3, Tollip, Ran, Babam1, Anp32e, Kank1, Eef1b2, Aif1, Lyrm1, Wsb2,
Elovl1, Dynll1, Mdh2, Rab29, Cdc42, Adhfe1, Palm2akap2, Ndufb7, Mpc1, Anapc5, Immt, Dync1li2, Suclg1, Nme3, Edf1, Sert1, Csde1, C1qbp, Sat2, Igfbp5, Sostdc1, Slc6a8, Atp6v1a, Ccdc47, Pecr,
Ctsl, Apoo, Slc25a52, Mrps35, Atp5mc3, Slc25a30, Clta, Sod1, Gss, Hoga1, Gk, Ehd1, Mrps12, Ldhb, Gatm, Odc1, Pgap6, Cxcl16, Fah, Fh, Dus1l, Tbca, Cxxc5, Tmed2, Camk2n1,
Slc22a2, Ppfia4, Sypl1, Sparc, Dao, Cr1l, Prelid1, Ephx2, Mgat3, H1f0, Cpq, Chchd3, Hmgb1, Tff3, Coa5, Slc4a4, Ndrg1, Tpt1, Grhpr, Abcb10, St6galnac3, Sdcbp, Egf, Fbxo9, Ptgds,
Galm, Slc25a3, Spp2, Spag9, Fam20c, Glb1, Cmpk1, Cisd1, Rbm10, Pccb, Nit2, Btf3, Aadat, Gstt3, Acy1, Clpx, Atp5mc1, Micos10, Eif5b-ps1, Zfp354a, Depp1, Rbbp7, Wbp2, Psat1, Cltrn,
Eef2, Igsf11, Dgkg, Phb2, Hsbp1, Hao2, Pex13, Ciapin1, Mrps18a, Akr1a1, Cx3cl1, Mrpl28, Tmem50b, Irf2bpl, Mogs, Gbe1, Crtap, Cdo1, Psme4, Tmbim6, Slc16a1, Acadvl, Fam91a1, Echs1, Slc25a45,
Nit1, Rab6a, LOC302085, Rbp1, RT1-Da, Ibsp, Cmtr1, Umod, Ctsh, LOC690109, Lamp2, Map2k5, Ddx6, Nomo1, Nrep, Rpl39, Kiaa1191, Lypla1, Pklr, Dusp3, Vdac2, Defb1, Srsf5, Cd63, Plau,
PTHR1, Cpeb4, Mcee, Lrp2, Atp6v0e2, Galnt11, Txn1, Mrpl53, Rnf10, Tatdn2, Mag, Mpp1, Rida, Atp5f1a, Chmp5, Tgm2, Acp2, Gucy1b2, Samm50, Ninj1, Ndufa3, Abhd17c, Glul, Gfm1, Sptbn1,
Atp5po, Nme2, Fmo3, Tmem183a, Cuta, Adh1c, Nudt4, Ccn2, Apcs, Plec, Fbp1, Cog2, Fam98a, Ggh, Tst, Isyna1, Bach1, Upb1, G6pc1, Tmem150a, Prph, Tspan3, Utp3, Itgb1, Ca2,
Wdfy1, Psma4, Src, Tpcn1, Atp2b1, Aldh6a1, Fth1, Tpm4, Ube2j2, Adamtsl4, Sumo3, Trappc1, Actr10, Iah1, Pnpt1, Sdhd, Tsen34, Ethe1, Acta2, Lamp1, Pgam1, Rin2, Slc25a4, Eci3, Calb1,
Ptpa, Cotl1, Ip6k1, St3gal6, Fam120a, Rab17, Amfr, Podxl, Pts

Set: Phenylbutazone-368 mg/kg in CMC-Rat-Kidney-1d
